Organism: Rattus norvegicus
Source: Enrichr library DrugMatrix
Set type: genes differentially expressed in rat or human cells and tissues after a compound
Resource: https://ntp.niehs.nih.gov/drugmatrix/

Up-regulated or higher (365):
Plekhf1, Kcnt1, Rps19, Cox7b, Ppp1cc, Lmcd1, Ap1s2, Sorbs1, Plpp7, Atp5mf, Ppfibp1, Tie1, Cfl1, Rgs5, Hsd17b10, Mrpl16, Cebpd, Vps51, Ttc1, Mrps7, Tmem82, Tnnt2, Bzw2, Snrnp27, Ap2m1,
Luc7l2, Tpm1, Pfdn5, Wdr13, Mrpl9, Uba2, Dgat2, Lgals1, Polr2f, Tmem50a, Sh3bgr, Mrpl27, Acaa2, Dstn, Adprhl1, Hk1, Vdac3, Ran, Tacr1, Vim, Ephx2, Rps15, Myl3, Habp4, Lgals3,
Sesn1, Tfrc, Ankrd13c, Cd63, RGD1561181, Cs, Rheb, Eif4a1, Ldhb, Obscn, Alas1, Mrpl15, Slc25a3, Ndrg4, Dhdds, Ctla2a, Slc4a1ap, Ibsp, Psmb2, Psma6, Timm23, Unc119, Nek7, RGD1564906, Cycs,
Rps6, Atp5po, Selenof, Polr2g, Popdc2, Cdc50a, Mrpl11, Mrpl41, Hypk, Chchd3, Plaat3, Rrad, Cmc1, Lamtor1, Acadl, Phlda1, Use1, Pdlim1, Rps20, Rpl35a, Mlycd, Glrx3, Cox5a, Prkar1a, Zfp410,
Pecr, Spink8, Cxcl11, Washc3, Tbca, Rbis, Rps10, Ldb3, Qki, Tob2, Skic8, Ivns1abp, Ywhae, Pon2, Jtb, Snrpel1, Psmc5, Decr1, Adsl, Smim7, Dhrs7c, Btg2, Bag1, Pgap6, Tsc22d3,
Idh3g, Eif2s2, Ybx1, Ubl3, Rack1, Rsrc2, Cisd3, Atp5pb, Eif2b4, Tpd52l1, Hadh, Selenom, C1h11orf58, Pacc1, RT1-DMb, Rab5if, Ppif, Sar1b, Gclm, Kmt2b, Eef1b2, Eci3, Scn1b, Wsb2, Cd36,
Ndfip1, Acta1, Tpt1, Pln, Smim8, Smarcd3, Smpd1, Chst10, Stau2, Tmed7, Rpl29, Ramp2, Msrb1, Commd9, Akr1c14, Vps29, Itpa, Akt1, Rps3a, Mdh2, Psme1, Cpt2, Pgk1, Mtus1, Cnn3,
Mcrip2, Lrpprc, Sdhd, Slc25a20, Mrpl17, Hmgb1, Cpt1b, Uqcc2, Psmd12, Dus1l, Mmp14, Retsat, Coq3, Ccl5, Gmpr, Ptgr1, Alkbh3, Dnajc15, C1qbp, Mgp, Cr1l, Mlip, Vegfb, Mrps23, Uqcrh,
Lyz2, Mdh1, Nedd8, Abra, Ndufaf3, Rmdn1, Acox1, Tmem134, Glod5, Ldaf1, Fam111a, Lgalsl, Tmem11, Nlgn2, Prdx1, Nptn, Med21, Pdk2, Plpbp, Actn2, Gpx3, Fahd2a, Nfe2l2, Pdcd2, Sertad1,
Itgb1bp2, Khdc4, Ndufv2, Xirp1, Zc3h15-ps3, Txnip, Enc1, Rps5, Pdp1, Psmc1, Ccl6, St3gal5, S100a16, Lum, Sec11c, Sult1a1, Actr10, Psmb4, Mpc1, Slc30a9, Araf, Csrp3, Rab12, Cyb5b, Kdelr2,
Cox14, Cdc42, Fmc1, Rnase4, Atf3, Acsl1, Psma5, Hdip1, Dnpep, Pccb, Pdcd6ip, Clns1a, Rsl1d1, Hnrnpk, Ndufa10l1, Vps25, Gdi2, Atp6v1f, Eif4ebp1, Rxrg, Lsm5, Cav3, Pgm2, Fcgrt, Hmbs,
Rbp1, Herpud1, Ndufb8, Dnaja2, Arl6ip5, Ndufs2, Memo1, Tspan12, Ltap1, Ndufs6, Bri3, Per1, Zfp330, Prdx2, Atp1b1, Akr1b1, Cstb, Cd48, Rbbp7, Brk1, Grpel1, Ifngr1, Slc2a4, Itgb1, Ostf1,
Idh3a, Brox, Gpc1, Lmod2, Rpsa, Ppargc1a, Tceal8, Urod, Mtarc2, Sub1, Apoe, Sod1, Hccs, Tuba1b, Rpl39, Swi5, Tgoln2, RGD1565157, Mrps33, Pdcd6, Cryab, Got2, Cops2, Acot13, Ptcd3,
Krcc1, Fkbp1a, Mpst, Mrpl32, Anxa1, Ciao2b, Pop5, Depp1, Mtx2, Mrpl53, Rps17, Mrps30, Rpl32, Dcn, Naxe, Arid2, Park7, Actr3b, Ccdc141, Selenow, Timm10, Uqcrc2, Ghdc, Smad5, Pcolce,
Casq2, Macroh2a1, Fabp4, Rps8, Cidea, Rangrf, Bhlhe41, Sert1, Mrps28, Babam2, Eif4e, Ccnd2, Gstp1, Hspe1, Ldha

Down-regulated or lower (235):
Rere, Gja1, Col5a1, Tsc22d1, Sft2d1, Rab11fip5, Slc12a7, R3hdm2, Sparc, Bckdhb, Brd2, Eif5, Amfr, Gnb1, Agl, Ybx3, RT1-Da, Sdcbp, Akr1a1, Rnf114, Rpl12, Ehd4, Ucp2, Nedd4, Nap1l4,
Ubqln1, Clu, Pnpt1, Atp9b, Cdk19, Slc35f5, Lrp1, Cox10, Scn7a, Fam120a, Dlc1, Hhatl, Bcas2, Eif3g, Cavin2, Rab11b, Ppp1r3c, Rnf10, Fhl2, Btbd2, Myadm, Mbd3, Tmem50b, Ltbp4, Mavs,
Mrpl45, Ndufb5, Podxl, Tmem38a, Pmvk, Atp5mc3, Pkdcc, Sf3b2, Lgals3bp, Slc38a2, Inha, Irak1, Aifm1, Tnni3, Fhl1, Dst, Sumo3, Pkig, Nptxr, Ankrd9, Ddi2, Pacsin2, Chd4, Acadvl, Ube2l3,
Higd2a, Cox6a2, Calm3, Efnb3, Adora3, Pcsk6, Crybb1, Mmp15, Trim28, Mfge8, Lix1l, Abca1, Cav1, Ahdc1, Cavin1, Fbxw11, Inhbe, Hmgn1, LOC685548, Efr3a, Ehd2, Plcg1, Rpl6, Tmem65, Jup,
G0s2, Ndufa3, Rnpep, Mrps12, Irx4, Mfap5, Pgam1, Tcea3, Ctbp1, Gbe1, Hprt1, LOC312678, Bmal1, Bsg, Cd74, Copa, Hcfc1r1, Pfkm, Micos10, Ywhah, Pklr, Opa1, Napa, Tcp1, Nit1,
Maf1, Pyroxd2, Fth1, Hbs1l, Nrbp2, Wbp2, Hrc, Adam15, Plxnb1, Sparcl1, LOC120101643, Tns1, Mrps5, Rcan2, Wdr83os, Golga4, Nme2, Kank1, Puf60, Hipk1, Ndufaf8, Psmd2, Hip1, Wls, Chpt1,
Tjp1, Ckm, Usp5, Ptgis, Immt, Ppp2cb, Pacsin3, Atp5f1c, Ctdsp1, Plec, Rps11, Prph, Gda, Perp, Kcnk3, Ccng1, Trap1, Kgd4, Stat3, Lzts2, Ccni, Tmem14c, Hspa5, Clpx, Slc25a4,
Grn, Emc6, Larp4b, LOC690109, Gars1, Atp5f1a, Banf1, Sdhb, Cxxc5, Cavin3, Usp28, Hadhb, Sptbn1, Trim72, Rtl8a, Atp5mc2, Acadm, Ppp2ca, Dennd5a, Tspan3, Coq10a, Ccdc47, Tnfsf12, Cpd, Egln1,
Zbtb7a, Samm50, Tmpo, Alpk3, Rhot1, Ccn2, Ivd, Anp32e, Ilk, Clic5, Csde1, Itga7, Nexn, Irf9, Pgm5, Vdac2, Rbm39, Copz1, Oxa1l, Phldb1, Mrfap1, Zeb1, Penk, Atp5mc1, Tubb4b,
Calm2, Coa5, Zfp36l1, Snx3, Slc4a3, Igfbp5, Pnpla2, Suclg1, Prc1, Esd

Gene set: Propranolol-175 mg/kg in Water-Rat-Heart-1d
